Organism: Homo sapiens
Source: Enrichr library LINCS L1000 Chem Pert
Set type: genes differentially expressed after treatment with a drug or compound
Resource: https://clue.io/

Up-regulated or higher (49):
- ADCY9 (adenylate cyclase 9)
- ADH5 (alcohol dehydrogenase 5 (class III), chi polypeptide)
- AKAP13 (A-kinase anchoring protein 13)
- ANGPT2 (angiopoietin 2)
- APBB2 (amyloid beta precursor protein binding family B member 2)
- APOC1 (apolipoprotein C1)
- ATP2B1 (ATPase plasma membrane Ca2+ transporting 1)
- ATP6V0E1 (ATPase H+ transporting V0 subunit e1)
- ATXN1 (ataxin 1)
- ATXN10 (ataxin 10)
- BATF (basic leucine zipper ATF-like transcription factor)
- BHLHE40 (basic helix-loop-helix family member e40)
- BMP7 (bone morphogenetic protein 7)
- C2orf68 (chromosome 2 open reading frame 68)
- C6orf47 (chromosome 6 open reading frame 47)
- CACYBP (calcyclin binding protein)
- CARMIL1 (capping protein regulator and myosin 1 linker 1)
- CBFA2T2 (CBFA2/RUNX1 partner transcriptional co-repressor 2)
- CD40 (CD40 molecule)
- CDC20 (cell division cycle 20)
- CHRDL1 (chordin like 1)
- CIZ1 (CDKN1A interacting zinc finger protein 1)
- CLPX (caseinolytic mitochondrial matrix peptidase chaperone subunit X)
- CLTA (clathrin light chain A)
- COCH (cochlin)
- CR2 (complement C3d receptor 2)
- CSNK1A1 (casein kinase 1 alpha 1)
- DIMT1 (DIM1 rRNA methyltransferase and ribosome maturation factor)
- DLGAP4 (DLG associated protein 4)
- DSG2 (desmoglein 2)
- EP400 (E1A binding protein p400)
- EPPK1 (epiplakin 1)
- EPS8L1 (EPS8 signaling adaptor L1)
- FBXO9 (F-box protein 9)
- GNB5 (G protein subunit beta 5)
- GPR12 (G protein-coupled receptor 12)
- GUCY1B1 (guanylate cyclase 1 soluble subunit beta 1)
- GYG2 (glycogenin 2)
- HACD3 (3-hydroxyacyl-CoA dehydratase 3)
- ITGB5 (integrin subunit beta 5)
- KANSL1L (KAT8 regulatory NSL complex subunit 1 like)
- LSM14A (LSM14A mRNA processing body assembly factor)
- NAXD (NAD(P)HX dehydratase)
- NOTCH1 (notch receptor 1)
- NPRL3 (NPR3 like, GATOR1 complex subunit)
- OPRM1 (opioid receptor mu 1)
- POU3F2 (POU class 3 homeobox 2)
- SPP1 (secreted phosphoprotein 1)
- STUM (stum, mechanosensory transduction mediator homolog)

Down-regulated or lower (46):
- ABCB6 (ATP binding cassette subfamily B member 6 (LAN blood group))
- ACOX1 (acyl-CoA oxidase 1)
- ADSL (adenylosuccinate lyase)
- ALDH3A2 (aldehyde dehydrogenase 3 family member A2)
- ALDH6A1 (aldehyde dehydrogenase 6 family member A1)
- AP3S2 (adaptor related protein complex 3 subunit sigma 2)
- ATXN2L (ataxin 2 like)
- CALCA (calcitonin related polypeptide alpha)
- CCDC25 (coiled-coil domain containing 25)
- CHRNG (cholinergic receptor nicotinic gamma subunit)
- CYP51A1 (cytochrome P450 family 51 subfamily A member 1)
- DEPDC1 (DEP domain containing 1)
- ERG (ETS transcription factor ERG)
- FOS (Fos proto-oncogene, AP-1 transcription factor subunit)
- GATA3 (GATA binding protein 3)
- GTF2E2 (general transcription factor IIE subunit 2)
- HUS1 (HUS1 checkpoint clamp component)
- ILK (integrin linked kinase)
- LIMCH1 (LIM and calponin homology domains 1)
- NPAS1 (neuronal PAS domain protein 1)
- PDE4DIP (phosphodiesterase 4D interacting protein)
- PLXNB2 (plexin B2)
- POLB (DNA polymerase beta)
- POLR1HASP (POLR1H antisense, pseudogene)
- S100A13 (S100 calcium binding protein A13)
- SIRAL2 (SIR2 antiphage like 2)
- TANC2 (tetratricopeptide repeat, ankyrin repeat and coiled-coil containing 2)
- TMEM109 (transmembrane protein 109)
- TRPM3 (transient receptor potential cation channel subfamily M member 3)
- WASHC3 (WASH complex subunit 3)
- ZNF783 (zinc finger protein 783)
- ZNF79 (zinc finger protein 79)
- ZNF839 (zinc finger protein 839)
- ZNF93 (zinc finger protein 93)
- ZNHIT1 (zinc finger HIT-type containing 1)
- ZNHIT2 (zinc finger HIT-type containing 2)
- ZNHIT3 (zinc finger HIT-type containing 3)
- ZNHIT6 (zinc finger HIT-type containing 6)
- ZNRF4 (zinc and ring finger 4)
- ZP2 (zona pellucida glycoprotein 2)
- ZPBP (zona pellucida binding protein)
- ZRSR2 (zinc finger CCCH-type, RNA binding motif and serine/arginine rich 2)
- ZSCAN12 (zinc finger and SCAN domain containing 12)
- ZSCAN16 (zinc finger and SCAN domain containing 16)
- ZYX (zyxin)
- ZZEF1 (zinc finger ZZ-type and EF-hand domain containing 1)

Gene set: CPC010 MCF7 6H-BRD-A84524947-10.0
